Organism: Homo sapiens
Source: Harmonizome dataset NIBR DRUG-seq U2OS MoA Box Gene Expression Profiles
Set type: drug perturbation
Association: gene-drug perturbation associations by differential expression of gene following drug perturbation
Measurement: gene expression by RNA-seq

Increased expression (5):
- RPL31 (ribosomal protein L31)
- PTPMT1 (protein tyrosine phosphatase mitochondrial 1)
- COX7C (cytochrome c oxidase subunit 7C)
- RNF39 (ring finger protein 39)
- FBL (fibrillarin rRNA 2'-O-methyltransferase)

Set: AC-60-EU98_0.1uM
Dose=0.1uM, Amodiaquine, Antimalarial;Histamine Methyltransferase Inhibitor targeting HNMT (Novartis, 2165)
Link: https://pubchem.ncbi.nlm.nih.gov/compound/2165
